# Sodium Arsenite-30 mg/kg in Saline-Rat-Bone marrow-3d

Organism: Rattus norvegicus
Source: Enrichr library DrugMatrix
Set type: genes differentially expressed in rat or human cells and tissues after a compound
Resource: https://ntp.niehs.nih.gov/drugmatrix/

Up-regulated or higher (330):
Cd74 Rac1 Zfp598 Myh9 RT1-DMb Eif5b-ps1 Arrdc1 Gpsm3 Jak3 Hmgb1 Lcp1 Psma1 Rnps1 Tagln2 Orai1 RGD1561181 Hip1 Trpm7 Klf6 Ninj1 Bud23 Tyrobp Gsta2 Itgb2 Nme1
Gle1 Ldhal1 Uqcrh Wipf1 Psma2 Cd44 Acd Wbp2 Lage3 Txn1 Anapc5 Srgn Diaph1 Xpo1 Rbis Tomm22 Slu7 Mocs1 Nfe2l2 Rps20 Ubr7 Rps5 LOC685548 Snrpb Smap2
Pik3cd Nsun2 Mrps30 Ly86 Shisa5 Gbe1 Capn15 Lamtor2 Mtdh Snx2 Ddx42 Cd302 Psma4 Cnot10 Scamp2 Ybx3 Atp6v1a Hmga2 Ap1s2 Id2 LOC120101643 Hbs1l Ybx1 Gstp1 Ywhah
Ncapd2 Lyl1 Sptbn1 Sumo3 RBMXRT Rps19 Ankrd13c Rps11 Eif3h Ppp3ca Rpl10a Wdr1 Arhgap11a Rbm39 Src Cnot9 Sirt7 Srrm2 Gch1 Kank1 Myo9b Trim28 Popdc2 Zfp414 Ppp1r18
Lsm5 Rilpl2 Plbd1 Dhx38 Rasa3 Sfr1 Mif Cyp51 Rnasek Nomo1 Pcbp1 Ctsh Prkd2 Hadh Rpl12 Rnaset2 Lcn2 Lcp2 Nkg7 HIAT1 Ethe1 Zup1 Nudt16l1 Msl1 Rpl39
Cdk19 Ndufb11 Tgfbr1 Ssr2 Ehd4 Adora3 Hspe1 Zfp36l2 Cox18 Rreb1 Acaa2 Mrpl21 Nme2 Rexo4 LOC100910973 Degs1 Pgls C1qc Farsb Fcmr F5 Mknk1 Cd1d1 Arhgdib Snx5
Dusp7 Add3 Snrnp27 Ddx6 Son Arl8b Anxa1 RT1-Da Cdc45 Mta2 Inpp5b Ncln Cdc42ep3 Etf1 Txnip Rtl8a Rpl21 Ccl6 Rexo2 Cipc Rps8 Sert1 Prex1 Wbp1l Cnn2
Nob1 Pabir1 Rpl23 Cert1 Fcf1 Kif15 Jagn1 Eif4e2 RGD1563521 Akr7a3 Cdv3l1 Tmem134 Mpnd Mxd4 Nek9 Fmnl1 Hp Fos Tmed9 Vsir Atp2b1 Sh3bgrl3 Septin1 Commd8 Chd4
Thrap3 Dnase1l3 Npm1 Traf3ip3 Nufip1 Khk Acta2 Tarbp2 Cd48 Kcna2 Ranbp9 Tbc1d7 Spop Lrrfip1 Sec31a Nin Ccz1 Os9 Stk10 Glmp Rbm3 Morc3 Ndufa5 Rock2 Trappc13
Esd Sod2 Gsr Nudt21 Stap1 Fam76a Adgre5 Mrps11 Tsc22d4 Ypel4 Trrap Nipsnap3a Fgl2 Kntc1 Nedd4 Papss1 Smox Rcor1 Arrb2 Nap1l4 Npy Eef2 Trim27 Cmtm7 Dusp11
Dync1li2 Cpt1a Irak1 Rpl10 Med1 Lyz2 Cndp1 Ddx27 Notch2 Gga3 Cdc42 Use1 Atp5mc1 Rrm1 Hnrnpk Rbm18 Taldo1 Lsp1 Stk38 Cpne3 Psme1 Nptxr Vim Cotl1 Stmn1
Hspa8 Ccnt2 Glod4 Flna Ankrd13a Ptpn18 Creg1 Cstb Bcap31 Prg2 Rps6 Prelid1 Acyp1 Smad5 Gars1 Pitpnm1 Atp5f1a Churc1 Rps15 Lgals3 S100a4 Rnasel Psmc2 Psme2 Fcnb
Baz1b Gmfg Rpp14 Rpl29 Fth1 Eif4a1 Pom121 Fermt3 Trappc1 Cd53 Washc3 Pts Fkbp11 Ctla2a Hopx Dusp2 Lgals1 Papola Gtf3c1 Prpf38b Rhog Cd37 Selenoh Hmgn1 Akr1a1
Creld2 Fmc1 Ptpn6 Bola1 Ankrd52

Down-regulated or lower (270):
Abcb10, Abcf1, Abtb1, Acp5, Actl6a, Adrb2, Ahcy, Aif1, Akt2, Alad, Alas2, Als2cl, Ankrd46, Anp32e, Ap2m1, Arf5, Arl4a, Arl5c, Arl6ip5, Asb8, Asns, Atg101, Atosb, Atp1b1, Atp1b3,
Atp5f1d, Atp5mc2, Atp5mc3, Atp5mf, Atp5pb, B3GNT1, Babam2, Bcas2, Bckdk, Bcl2l13, Bloc1s2, Blzf1, Bnip3l, Bola3, Bpgm, C1qa, Ca2, Calm2, Calm3, Canx, Carhsp1, Cd36, Cdc25b, Cdca4, Cdca8,
Cdk1, Cdr2, Cfl1, Cggbp1, Chmp5, Chordc1, Chst10, Ciao2a, Clk3, Clns1a, Cmpk1, Cmpk2, Cnot8, Cnppd1, Col1a1, Cox5a, Cox7b, Cpeb4, Csde1, Csrp1, Ctsz, Cul3, Cxcl12, Ddx39a, Dek,
Dhrs1, Dhrs11, Dkc1, Dnpep, Dohh, Dut, Ebf1, Eef1e1, Eif2ak1, Eif2s1, Eif2s2, Eif2s3, Eif5, Emb, Etnk1, Fam120a, Fam174a, Fam89b, Fancd2, Fbh1, Fcna, Fech, Fem1b, Fen1, Furin,
Gadd45a, Gata1, Gclm, Glod5, Gnb1, Gpbp1, Gpnmb, Gripap1, Grk2, Gtf2b, Gtf3c2, Gtpbp2, Guk1, H1f0, H2az2, Haus4, Hck, Hemgn, Hipk1, Hk1, Hmbs, Hmgn3, Hnrnpa1, Hprt1, Hrg,
Ifrd2, Igfbp5, Ikzf5, Inhbe, Ip6k1, Isca1, Jchain, Jtb, Kat2b, Kat5, Kcnn4, Kel, Kgd4, Pnp, Kmt5a, Lbr, Ldha, Lgals3bp, Lig4, LOC120102456, LOC366772, LOC682398, Macroh2a1, Maf1, Memo1,
Mgst1, Minpp1, Mkrn1, Mmp14, Mpp1, Mpst, Mrpl53, Mrps23, Mthfd2, Mylk2, Ncaph2, Nedd4l, Nedd8, Cbfb, Nlgn2, Nup153, Nup210, Nxt1, P4hb, Pacc1, Pan3, Pcna, Pcolce, Pecr, Pgam1,
Phb2, Phospho1, Plac8, Plin3, Polr2c, Polr2g, Ppp1cb, Ppp1cc, Prdx2, Prf1, Prkag1, Prph, Prps1, Psmb7, Psmc1, Psmc5, Psmd11, Psmd13, Psmd5, Psme4, Puf60, Rab27a, Rack1, Ran, Rb1,
Rbbp7, RGD1564906, RGD1565157, Rgs19, Rgs2, Rmnd5a, Rnf139, Rpl32, Rps10, Rps17, Rps3a, Rps7-ps20, Rsad2, S100a9, Sae1, Scoc, Sdcbp, Sdf2l1, Sec22b, Selenof, Serp1, Sf3b2, Sfpq, Slc16a1, Slc25a3,
Slc30a9, Slc3a2, Slc4a1, Smco4, Smpd1, Snw1, Sparc, Srd5a3, Srsf5, St3gal5, Stmp1, Sub1, Supt16h, Tacr1, Tfam, Tfrc, Timm13, Tmcc2, Tmem14c, Tmem256, Tnc, Tor1aip1, Tpt1, Trak2, Trir,
Tspan8, Tubb4b, Tubb5, Ube2b, Ube2l6, Ubqln1, Ubqln4, Ucp2, Urah, Urod, Uso1, Usp7, Vdac2, Vwf, Wapl, Wdr26, Wdr45, Xpo7, Ypel3, Zfand6
